Sivelestat (sodium tetrahydrate)_SW 1088
Homo sapiens, Harmonizome dataset Tahoe Therapeutics Tahoe 100M Perturbation Atlas

Sivelestat (sodium tetrahydrate) perturbation in SW 1088 cell line (Tahoe Therapeutics)

Set type: drug perturbation
Association: gene-drug perturbation associations by differential expression of gene following drug perturbation
Measurement: gene expression by RNA-seq

Increased expression (100):
- COL6A3 (collagen type VI alpha 3 chain)
- IGFBP3 (insulin like growth factor binding protein 3)
- NRXN3 (neurexin 3)
- PSD3 (pleckstrin and Sec7 domain containing 3)
- SEMA5A (semaphorin 5A)
- CDH13 (cadherin 13)
- COL5A1 (collagen type V alpha 1 chain)
- GLIS3 (GLIS family zinc finger 3)
- F3 (coagulation factor III, tissue factor)
- TRIO (trio Rho guanine nucleotide exchange factor)
- EFNA5 (ephrin A5)
- BIRC6 (baculoviral IAP repeat containing 6)
- PTPN14 (protein tyrosine phosphatase non-receptor type 14)
- TGFBI (transforming growth factor beta induced)
- DST (dystonin)
- TENT5A (terminal nucleotidyltransferase 5A)
- GBE1 (1,4-alpha-glucan branching enzyme 1)
- HIPK2 (homeodomain interacting protein kinase 2)
- PDE4D (phosphodiesterase 4D)
- LOXL2 (lysyl oxidase like 2)
- RAD51B (RAD51 paralog B)
- LOX (lysyl oxidase)
- EGFR (epidermal growth factor receptor)
- VEGFC (vascular endothelial growth factor C)
- MAP1B (microtubule associated protein 1B)
- HYCC1 (hyccin PI4KA lipid kinase complex subunit 1)
- COL1A1 (collagen type I alpha 1 chain)
- COL7A1 (collagen type VII alpha 1 chain)
- FN1 (fibronectin 1)
- RAI14 (retinoic acid induced 14)
- CDH11 (cadherin 11)
- OXR1 (oxidation resistance 1)
- PTPRM (protein tyrosine phosphatase receptor type M)
- EXT1 (exostosin glycosyltransferase 1)
- AP3B1 (adaptor related protein complex 3 subunit beta 1)
- ERO1A (endoplasmic reticulum oxidoreductase 1 alpha)
- AGAP1 (ArfGAP with GTPase domain, ankyrin repeat and PH domain 1)
- SF3B1 (splicing factor 3b subunit 1)
- LPP (LIM domain containing preferred translocation partner in lipoma)
- CXCL8 (C-X-C motif chemokine ligand 8)
- ASPH (aspartate beta-hydroxylase)
- RASAL2 (RAS protein activator like 2)
- SPARC (secreted protein acidic and cysteine rich)
- NAV1 (neuron navigator 1)
- PRSS23 (serine protease 23)
- NALF1 (NALCN channel auxiliary factor 1)
- BCAR3 (BCAR3 adaptor protein, NSP family member)
- SAMD4A (sterile alpha motif domain containing 4A)
- ASAP1 (ArfGAP with SH3 domain, ankyrin repeat and PH domain 1)
- NBAS (NBAS subunit of NRZ tethering complex)
- ITFG1 (integrin alpha FG-GAP repeat containing 1)
- CALU (calumenin)
- SMYD3 (SET and MYND domain containing 3)
- PRELID2 (PRELI domain containing 2)
- SLC38A2 (solute carrier family 38 member 2)
- AOPEP (aminopeptidase O (putative))
- ZMYND8 (zinc finger MYND-type containing 8)
- FRMD4A (FERM domain containing 4A)
- MYH9 (myosin heavy chain 9)
- ERRFI1 (ERBB receptor feedback inhibitor 1)
- MORF4L2 (mortality factor 4 like 2)
- VEGFA (vascular endothelial growth factor A)
- TRIP12 (thyroid hormone receptor interactor 12)
- COL3A1 (collagen type III alpha 1 chain)
- VCL (vinculin)
- DCBLD2 (discoidin, CUB and LCCL domain containing 2)
- MACF1 (microtubule actin crosslinking factor 1)
- MYCBP2 (MYC binding protein 2)
- SBF2 (SET binding factor 2)
- HNRNPD (heterogeneous nuclear ribonucleoprotein D)
- GSE1 (Gse1 coiled-coil protein)
- PDE10A (phosphodiesterase 10A)
- ZNF638 (zinc finger protein 638)
- BACE2 (beta-secretase 2)
- ICE1 (interactor of little elongation complex ELL subunit 1)
- DMTF1 (cyclin D binding myb like transcription factor 1)
- ZBTB20 (zinc finger and BTB domain containing 20)
- HMGA2 (high mobility group AT-hook 2)
- PTK2 (protein tyrosine kinase 2)
- COG5 (component of oligomeric golgi complex 5)
- PTPRK (protein tyrosine phosphatase receptor type K)
- MED13L (mediator complex subunit 13L)
- PARP4 (poly(ADP-ribose) polymerase family member 4)
- PDIA4 (protein disulfide isomerase family A member 4)
- HDAC9 (histone deacetylase 9)
- PRKCA (protein kinase C alpha)
- IMMP2L (inner mitochondrial membrane peptidase subunit 2)
- PDGFC (platelet derived growth factor C)
- EIF4G3 (eukaryotic translation initiation factor 4 gamma 3)
- PARD3 (par-3 family cell polarity regulator)
- ZNF133 (zinc finger protein 133)
- WDFY3 (WD repeat and FYVE domain containing 3)
- KMT2C (lysine methyltransferase 2C)
- LRMDA (leucine rich melanocyte differentiation associated)
- DDX17 (DEAD-box helicase 17)
- JPH2 (junctophilin 2)
- DOCK1 (dedicator of cytokinesis 1)
- GFPT1 (glutamine--fructose-6-phosphate transaminase 1)
- STARD13 (StAR related lipid transfer domain containing 13)
- FMNL2 (formin like 2)

Decreased expression (100):
GAPDH, MT2A, TMSB10, VIM, UBC, B2M, SDC4, FTL, GRB10, CCNI, PTMA, WAC, ANXA5, SPAG9, HSP90AB1, FNDC3B, NAMPT, ARID4B, EEF2, TXNIP, RPL37A, ERC2, RPLP1, B4GALT5, PPFIBP1,
WTAP, SOD2, PDIA3, SEC31A, ENO1, SERPINE1, JUN, HS2ST1, S100A10, TPT1, RPL23, RAB1A, SRPK2, RPL32, SLC2A3, ITGA5, COXFA4, ZNF207, FLNB, OGA, RPL15, YWHAZ, ATRX, FLNA, RPS8,
RTN4, IL6, RPS25, AKT3, TOP1, SEC24D, SEC61G, GNAQ, TPM2, PABPC1, CTNNB1, RPL37, BASP1, FEZ2, RPS6, RPL28, MTPN, ZC3HAV1, RPS27A, RPS11, APLP2, MATR3, IFIT2, ACVR1, POLR2A,
H3-3B, HMGB2, LGALS1, SEPTIN7, P4HA2, LMNA, GANAB, HNRNPA1, AFDN, ABI1, SOS2, DSCAM, NUCKS1, ELF2, IARS1, KANSL1, MAP4K4, FNBP4, ANXA1, FAM3C, ARID5B, TFG, SRRM2, ARL8B, PRRC2C
